Set: GSE42805,GSE42811 1 V 3 COCAINE MOUSE
Species: Mus musculus
Database: Enrichr library RummaGEO DrugPerturbations 2025
Study: GSE42805, GSE42811
Set type: genes differentially expressed after treatment with a drug or compound
Resource: https://rummageo.com/

Up-regulated or higher (6):
Tmem144 Pla2g2f Prm3 Pcdhgc4 Gabrp Aspa
